Gene set: PXK knockdown 96h HEPG2
Species: Homo sapiens
Database: Enrichr library L1000 Kinase and GPCR Perturbations
Set type: genes differentially expressed after knockdown, knockout, mutation or overexpression of the named gene
Resource: https://clue.io/

Up-regulated or higher (300):
PSG1, PACS1, RGS6, AFAP1, SMAD5, CPLX2, NEU2, TAF11, KIF25-AS1, TUBB7P, OPN1SW, RENBP, ATF7, PSKH1, ZNF12, C1GALT1C1, MRE11, GPR63, TPM1, VRK3, ABCB4, THAP3, SIRT4, SQSTM1, MAP9,
FRMD1, SLC5A4, MYH14, EFEMP2, TMEM177, LILRA4, KTN1, ACKR2, SERPINF2, RWDD2A, LAMB4, SPIDR, CEBPA, OTOF, HTR5A, PRDM11, NFE2L2, RRAGB, TTF1, DCAF1, APOE, RBMXL2, IFNA1, TBX10, RAB11B,
MRPS11, CREBBP, SNORA21, TBX1, NRXN2, FN3K, DRC11, TMEM161A, MED18, HCG9, SAMSN1, MLLT10, HCG4B, MADCAM1, SPRR3, CYP2U1, FOXO4, GINS4, PSG5, LPAL2, ACVR2A, ESPN, DCAKD, CHEK1, KCNK10,
HTR4, EPB41L4A-DT, OR7E19P, CHST5, DSN1, PSMD5, ARHGEF4, DIP2A, GDF15, CFAP410, C1QA, PAX2, DENND2D, DOC2B, PQBP1, H3C1, MCM4, PIBF1, ULK1, ITIH4, NR4A3, TULP1, CPEB3, SLITRK2, PPP1R13B,
SIRT5, FETUB, CYP2A7P1, KIF17, FAM114A1, RARB, ZNF205, ATPAF2, CRIM1, ECH1, UPF2, CCDC134, IFNB1, CCDC22, MRTFA, LOC100130741, CCDC57, KCNQ2, RBPJL, PIK3R4, CBARP, GNRH2, NUBP2, AP3S2, TACR1,
ERBIN, EPM2A, TEX11, CMKLR1, NPY6RP, PDYN, GJA8, FKBP2, HAUS2, APAF1, PDE6B, PPP1R14D, MYOM2, TEP1, SHANK1, CTNND2, CYP2D6, LOC339290, NDOR1, HS3ST3B1, TEX13B, CHAT, AP1M2, APC2, DUSP21,
MGC12488, SUGP1, GNL3LP1, TUB, NOCT, OPRD1, SLITRK3, STK10, ROBO4, TPRA1, GAD2, SCN2B, MTRF1L, ACOX1, LINS1, DNAH3, HAUS5, SNAPC5, ESR2, TBL1Y, PAX1, CEP290, GAB1, KCNC2, TP53AIP1,
NAB2, MMP27, BAIAP2L2, DYM, G6PC2, ZNF362, KRT8, AMELX, IFNAR2, CD1E, TGFB2, LOC100093698, SIL1, GPR25, LOC100287483, GRIK5, RNF5, GRSF1, DTNA, GADD45GIP1, GSTCD, SLC14A2, C19orf73, ZNF721, PLA2G10,
ADH7, HFE, IFT81, IBA57, PLA2R1, CCZ1B, UBXN6, G3BP1, GUCY1A2, XBP1, PCDH11Y, TLE2, PHC3, FSTL3, ZBTB44, OPHN1, PPP2CA, HEMK1, GP5, BRAF, H1-1, NGB, SYT2, ENTPD5, ADAM5,
CCR10, HERC2P3, WNT3, ASMTL-AS1, FRMD4A, KCNK13, KIF3A, TMSB4Y, ZSCAN2, NCAM2, CHST8, KLHL20, SSX7, CBX2, ABCC3, SLC28A2, WBP4, NDUFS7, HLA-DOA, TDRD12, COQ3, RFX3, RNF17, MUC2, C8A,
IL25, CNOT4, INHBC, USP39, TULP2, NDUFB7, VRTN, CTNNAL1, MAGI1, PPP4R1, ATXN3L, KIR3DX1, PSMB10, PXMP2, ART4, XRCC6, MRPL22, PRPF40A, ALPI, RPL6, MCOLN1, RNF185, KCTD14, FES, PSMB9,
TCTN1, POU4F3, FLJ11292, KCNJ5, BAG4, VPS50, UBE2L6, VWA5A, RYR3, MT1H, PRLH, LSM4, MAGIX, LILRB4, STIMATE, MMP15, ZNF549, FAM90A1, NFYC, RFC5, ARHGEF15, TIGD6, C5AR2, PPP4R4, KCNA4

Down-regulated or lower (300):
GEMIN4, PTH1R, CDADC1, TRAF2, LYPLA2P1, CAST, ARHGEF2, ZDHHC18, MED31, PRKAR1A, MYO1E, IST1, ARMCX5, HIPK3, LRRC8E, LRCH1, TAOK2, USP8, MSRA, MAP6D1, ATP6V1B2, STX7, OXCT2, FGF3, GCHFR,
ZNF780B, RPS15A, DNA2, BTN2A3P, HAB1, PDE8A, TOM1, ZNF768, TCF3, ATMIN, ATP1B1, MID1IP1, SFSWAP, ICAM1, CENPT, KDM4C, MOS, ZNF282, SUN1, TAF4, MED16, ZMYND8, HMGXB4, PPARG, APPL1,
ATP6V1C1, PES1, MAZ, CRYZ, CHRM5, SDF4, AP2B1, BAG1, IFT122, GFOD2, ARHGEF11, DDX54, MAN1A2, KLK15, LZTS3, FASLG, TRAPPC14, HDAC1, PIGR, LOC389906, SLC39A1, FOXP3, TMEM106B, PLAC1, KIF20B,
GTF2I, LGALS13, PUM2, ERMP1, RPS6KA6, PIN1P1, PDPR, TBC1D19, FOSL1, ARHGEF5, COPB2, WNK1, SIGLEC5, KCNC1, TNMD, IHH, LFNG, ZBTB1, DNMT3B, BRCC3, ARF4, RBBP9, FAM53B, ARHGEF1, ITGB5,
NUDT4, HERC4, ZNF821, TAPBP, SETD2, INO80B, SLC29A3, BMP4, DIS3, RNASEL, PSMC2, STK24, ITGB8, EPB41L2, RAG2, PRSS53, STMN1, MAPRE2, MPL, PACS2, TCP10L3, ANAPC13, PKP2, SPCS3, PCNA,
GRAP2, SGCB, BARX2, FKBP15, HSPA1L, HOXB6, SLC7A5, STRN, IP6K1, KRT33B, FOXN1, TYRO3, IDH3B, NUDT18, IGSF9B, E2F6, MED22, ROCK2, ANKRD36, GSTP1, KAT6B, CLCNKB, RAB3D, ITGAE, FBXO7,
FXR2, S100A6, COPS7B, SLC25A40, TBPL1, KDM5B, SPAST, IKBKB, CLDN6, RCE1, HOXB3, CDC42EP2, RPL13A, TRMT13, ADPRM, ZFX, TPI1, TMEM109, IL9, NPAS2, ARPP19, NCKIPSD, PHF11, RRP1, CDK7,
ESR1, AHSP, MPZL2, IL17A, MET, C3orf52, OCRL, GATA2, PPARD, NOL6, KAT6A, ACTB, RPS12, PSME3, MTA1, CASR, MUS81, PRCC, SEC24C, CDA, DCAF7, GTF2H3, PFKP, MLEC, GNS,
RALB, CSNK1E, RPIA, BTN2A1, RGCC, CARS2, SLC8A2, POLR3F, MAPK8IP3, DCTN2, CDKN2A, BUB1, SCGB2A1, SMG7, NOL9, DKK4, MBNL1, UCP3, RNASE2, ZEB1, TBC1D29P, ADNP, LRRC47, HOXC13, ANXA4,
KRT23, H2BC12, ECHDC1, GOSR2, NEUROG3, MARCHF7, EEF1G, RHAG, NAA38, C1orf159, CABIN1, APOBEC3C, SF3B3, NHEJ1, HEATR3, MAFK, KARS1, MMP20, TUFM, MPP3, ZBTB7B, PRPF4, TMEM243, PPIA, CHST2,
CTNS, CXCL2, CDK4, S100A13, PURG, SZRD1, MPO, RANBP3, HSD17B10, CA5B, SMPD1, UCKL1, GPR35, EPB42, MALT1, ZSCAN32, LOC730227, RAB5B, BIRC5, S100A12, ASF1B, ZNF473, IFT46, SUN2, SLC25A14,
EIF5, ADCY1, ARHGEF16, KCNK7, ANGPT1, TNNI3K, ZNF205-AS1, CCDC33, PLEKHM1, EDEM1, LBR, RPS29, DUS4L, BORCS8, GRK2, ARHGEF10L, NPR2, SH2D2A, CARM1, FOXRED2, UNC119, FANCC, RPL36A, LMX1B, PHKA1
